# CRCGN017_MCF10A.TP53.M_24H:I21

Organism: Homo sapiens
Source: Harmonizome dataset Carcinogenome Chemical Perturbation Carcinogenicity Signatures
Set type: small molecule perturbation
Association: gene-small molecule perturbation associations by differential expression of gene following small molecule perturbation
Measurement: gene expression by L1000 assay

tributyl phosphate 11.11 um perturbation at 24 h in MCF10A.TP53.M (Carcinogenome)

Increased expression (15):
RELB CORO1A MAST2 DENND2D IL32 SESN1 PRKX EPHA1 MYBPC1 SPC25 DHRS4 HBB ETHE1 FBXO11 PXMP2

Decreased expression (37):
- UFM1 (ubiquitin fold modifier 1)
- NPDC1 (neural proliferation, differentiation and control 1)
- CREB1 (cAMP responsive element binding protein 1)
- GNAS (GNAS complex locus)
- CLPX (caseinolytic mitochondrial matrix peptidase chaperone subunit X)
- CD320 (CD320 molecule)
- SLC7A5 (solute carrier family 7 member 5)
- VIM (vimentin)
- MED4 (mediator complex subunit 4)
- POLR2M (RNA polymerase II subunit M)
- NVL (nuclear VCP like)
- TUBA1C (tubulin alpha 1c)
- SUPV3L1 (Suv3 like RNA helicase)
- TIPARP (TCDD inducible poly(ADP-ribose) polymerase)
- RPP38 (ribonuclease P/MRP subunit p38)
- SRP14 (signal recognition particle 14)
- MOCS3 (molybdenum cofactor synthesis 3)
- CCDC102B (coiled-coil domain containing 102B)
- SPG21 (SPG21 abhydrolase domain containing, maspardin)
- GDF15 (growth differentiation factor 15)
- AKAP11 (A-kinase anchoring protein 11)
- PRELID3B (PRELI domain containing 3B)
- RPN2 (ribophorin II)
- CALM2 (calmodulin 2)
- NFYA (nuclear transcription factor Y subunit alpha)
- TUBA1B (tubulin alpha 1b)
- PDE3B (phosphodiesterase 3B)
- LAMB1 (laminin subunit beta 1)
- CNBP (CCHC-type zinc finger nucleic acid binding protein)
- PROSER1 (proline and serine rich 1)
- HSP90AB1 (heat shock protein 90 alpha family class B member 1)
- CLCC1 (chloride channel CLIC like 1)
- NCAPD2 (non-SMC condensin I complex subunit D2)
- SERPINA4 (serpin family A member 4)
- MUC6 (mucin 6, oligomeric mucus/gel-forming (gene/pseudogene))
- TRIB3 (tribbles pseudokinase 3)
- NLRP1 (NLR family pyrin domain containing 1)
